Gene list: Probenecid
Species: Homo sapiens
Database: Enrichr library Proteomics Drug Atlas 2023
Set type: proteins whose abundance changes after treatment with a compound
Resource: https://www.nature.com/articles/s41587-022-01539-0

Up-regulated or higher (145):
FBXL4 FAM8A1 ZNF114 ADGRE2 UCK1 QTGAL ZBTB40 RWDD1 AURKAIP1 LARGE2 CDPF1 AIF1L HOXB9 LRIG3 KLF4 ZWINT CEP89 POM121C CTNND2 FOXM1 RABEP2 CCND3 GSE1 ETV3 TEN1
RPP25 ZNF451 G2E3 ZNF777 CELSR1 CALU DEPDC1 SLC35A3 TEAD1 TPST2 MAP3K9 ZNF286A BOLA1 SYNE3 CCNQ ATXN1L ABHD14A PPIE TXNL4B KLF2 MTF1 CC2D2A PDP2 SHKBP1 TIPIN
TRDMT1 NIN ZMAT5 GEMIN6 SASH1 JPT1 FBXL17 PRMT7 MSL2 CCDC97 CEP83 ZNF124 DERPC PALB2 GGACT HBS1L YRDC TTLL4 INPP5E ULBP1 CABLES1 TSR2 LSM14B CDK2AP1 ATF7
SLC25A28 SELENOK UPF3A MAPK14 CCDC85B BCL10 TACC3 RPL37 ANKRD10 DAAM1 SGMS1 RESF1 KMT2B VWA1 DUSP6 SYTL3 ANP32A HAUS7 DNAAF2 POLE4 JAK2 ACE GLI2 TRNP1 ZNF587B
AMPD3 DR1 ZNF143 FBXO9 TPM2 VAV1 GRK5 IFI30 NAP1L1 ASIC1 CKS2 PCNX3 LMO4 USP31 PNPO FAM133B CLNS1A MOCS2 XBP1 ALKBH7 NENF PWWP2B DTX3L TICRR TFAP2C
RPL26 BRD10 LINGO1 CCDC18 PVR RNF8 DCLK2 SKA3 AADAT SP4 TFAP4 ZNF180 ZNF799 ENDOV LSM11 HSPA12B F3 AMPD1 CTNNAL1 SYNGAP1

Down-regulated or lower (144):
- ABAT (4-aminobutyrate aminotransferase)
- ABCA7 (ATP binding cassette subfamily A member 7)
- ABTB1 (ankyrin repeat and BTB domain containing 1)
- ADM (adrenomedullin)
- ALG3 (ALG3 alpha-1,3- mannosyltransferase)
- APOB (apolipoprotein B)
- ARAP2 (ArfGAP with RhoGAP domain, ankyrin repeat and PH domain 2)
- ATP11A (ATPase phospholipid transporting 11A)
- ATP5PF (ATP synthase peripheral stalk subunit F6)
- AZGP1 (alpha-2-glycoprotein 1, zinc-binding)
- AZI2 (5-azacytidine induced 2)
- B2M (beta-2-microglobulin)
- BMPR1A (bone morphogenetic protein receptor type 1A)
- C4BPA (complement component 4 binding protein alpha)
- CBARP (CACN subunit beta associated regulatory protein)
- CCDC102A (coiled-coil domain containing 102A)
- CDK10 (cyclin dependent kinase 10)
- CDKN1A (cyclin dependent kinase inhibitor 1A)
- CEP152 (centrosomal protein 152)
- CERCAM (cerebral endothelial cell adhesion molecule)
- CLSTN3 (calsyntenin 3)
- CLTB (clathrin light chain B)
- CPEB2 (cytoplasmic polyadenylation element binding protein 2)
- CREB3L2 (cAMP responsive element binding protein 3 like 2)
- CYP27B1 (cytochrome P450 family 27 subfamily B member 1)
- CYP4F11 (cytochrome P450 family 4 subfamily F member 11)
- DBI (diazepam binding inhibitor, acyl-CoA binding protein)
- DEPDC5 (DEP domain containing 5, GATOR1 subcomplex subunit)
- DHRS2 (dehydrogenase/reductase 2)
- DNAH12 (dynein axonemal heavy chain 12)
- DNAJB2 (DnaJ heat shock protein family (Hsp40) member B2)
- DPY30 (dpy-30 histone methyltransferase complex regulatory subunit)
- DSTYK (dual serine/threonine and tyrosine protein kinase)
- EEF2KMT (eukaryotic elongation factor 2 lysine methyltransferase)
- ELOVL1 (ELOVL fatty acid elongase 1)
- ERG28 (ergosterol biosynthesis 28 homolog)
- EVI5L (ecotropic viral integration site 5 like)
- FAT4 (FAT atypical cadherin 4)
- FCHO1 (FCH and mu domain containing endocytic adaptor 1)
- FGB (fibrinogen beta chain)
- FGFBP1 (fibroblast growth factor binding protein 1)
- FGFR4 (fibroblast growth factor receptor 4)
- FGG (fibrinogen gamma chain)
- FHIT (fragile histidine triad diadenosine triphosphatase)
- FN1 (fibronectin 1)
- FSTL3 (follistatin like 3)
- FTH1 (ferritin heavy chain 1)
- FTL (ferritin light chain)
- FUNDC1 (FUN14 domain containing 1)
- GALT (galactose-1-phosphate uridylyltransferase)
- GATC (glutamyl-tRNA amidotransferase subunit C)
- GDF15 (growth differentiation factor 15)
- GLRX (glutaredoxin)
- GPANK1 (G-patch domain and ankyrin repeats 1)
- GRAMD1A (GRAM domain containing 1A)
- GREB1 (growth regulating estrogen receptor binding 1)
- HAL (histidine ammonia-lyase)
- HBA1 (hemoglobin subunit alpha 1)
- HRH1 (histamine receptor H1)
- HS6ST1 (heparan sulfate 6-O-sulfotransferase 1)
- ICAM5 (intercellular adhesion molecule 5)
- IER3IP1 (immediate early response 3 interacting protein 1)
- IGFBP6 (insulin like growth factor binding protein 6)
- IMMP2L (inner mitochondrial membrane peptidase subunit 2)
- KPTN (kaptin, actin binding protein)
- L1CAM (L1 cell adhesion molecule)
- LAMA3 (laminin subunit alpha 3)
- LIPH (lipase H)
- LIPT1 (lipoyltransferase 1)
- LRP10 (LDL receptor related protein 10)
- LRP5 (LDL receptor related protein 5)
- MACC1 (MET transcriptional regulator MACC1)
- MAP2 (microtubule associated protein 2)
- MIEF2 (mitochondrial elongation factor 2)
- MON1A (MON1 vesicular trafficking associated A)
- MSRB2 (methionine sulfoxide reductase B2)
- MYO1G (myosin IG)
- MYO3A (myosin IIIA)
- NBR1 (NBR1 autophagy cargo receptor)
- NDFIP1 (Nedd4 family interacting protein 1)
- NEIL1 (nei like DNA glycosylase 1)
- PEMT (phosphatidylethanolamine N-methyltransferase)
- PGPEP1 (pyroglutamyl-peptidase I)
- PLCB1 (phospholipase C beta 1)
- PLEKHA3 (pleckstrin homology domain containing A3)
- PLPP3 (phospholipid phosphatase 3)
- POLR2M (RNA polymerase II subunit M)
- PTGES (prostaglandin E synthase)
- PTPRD (protein tyrosine phosphatase receptor type D)
- PYGM (glycogen phosphorylase, muscle associated)
- RAB27B (RAB27B, member RAS oncogene family)
- RAB40C (RAB40C, member RAS oncogene family)
- RFX2 (regulatory factor X2)
- RGL3 (ral guanine nucleotide dissociation stimulator like 3)
- RNF170 (ring finger protein 170)
- SAT2 (spermidine/spermine N1-acetyltransferase family member 2)
- SBSN (suprabasin)
- SEMA3A (semaphorin 3A)
- SEMG1 (semenogelin 1)
- SERINC3 (serine incorporator 3)
- SERPING1 (serpin family G member 1)
- SGSH (N-sulfoglucosamine sulfohydrolase)
- SLC25A26 (solute carrier family 25 member 26)
- SLC25A44 (solute carrier family 25 member 44)
- SLC26A11 (solute carrier family 26 member 11)
- SLC37A1 (solute carrier family 37 member 1)
- SLC39A4 (solute carrier family 39 member 4)
- SLFN5 (schlafen family member 5)
- SMOX (spermine oxidase)
- SNCA (synuclein alpha)
- SSNA1 (SS nuclear autoantigen 1)
- STARD3NL (STARD3 N-terminal like)
- SYN2 (synapsin II)
- TACSTD2 (tumor associated calcium signal transducer 2)
- TESK1 (testis associated actin remodelling kinase 1)
- THSD4 (thrombospondin type 1 domain containing 4)
- TM7SF2 (transmembrane 7 superfamily member 2)
- TM7SF3 (transmembrane 7 superfamily member 3)
- TMEM59 (transmembrane protein 59)
- TMEM63A (transmembrane protein 63A)
- TMLHE (trimethyllysine hydroxylase, epsilon)
- TMOD2 (tropomodulin 2)
- TMT1A (thiol methyltransferase 1A)
- TNFAIP1 (TNF alpha induced protein 1)
- TNFRSF10D (TNF receptor superfamily member 10d)
- TNFSF9 (TNF superfamily member 9)
- TNIP2 (TNFAIP3 interacting protein 2)
- TP53 (tumor protein p53)
- TRIB3 (tribbles pseudokinase 3)
- TTC17 (tetratricopeptide repeat domain 17)
- TUFT1 (tuftelin 1)
- USP48 (ubiquitin specific peptidase 48)
- WASF3 (WASP family member 3)
- YIF1B (Yip1 interacting factor homolog B, membrane trafficking protein)
- YIPF1 (Yip1 domain family member 1)
- YIPF6 (Yip1 domain family member 6)
- ZBED8L (ZBED8 like)
- ZBTB38 (zinc finger and BTB domain containing 38)
- ZC4H2 (zinc finger C4H2-type containing)
- ZNF354A (zinc finger protein 354A)
- ZNF385B (zinc finger protein 385B)
- ZNF440 (zinc finger protein 440)
- ZNF444 (zinc finger protein 444)
- ZNF532 (zinc finger protein 532)
